Gene list: LJP006 HME1 3H-GSK-1904529A-10
Species: Homo sapiens
Database: Enrichr library LINCS L1000 Chem Pert
Set type: genes differentially expressed after treatment with a drug or compound
Resource: https://clue.io/

Up-regulated or higher (47):
FRMD4B, RARRES1, MMP7, KLF4, NR2F2, NID2, HBP1, EXPH5, CAV2, IKBKE, DAPK1, NUPR1, CD36, PDGFD, RNASE4, TFPI2, APOD, MTUS1, AKR1C1, PLAAT4, CSF1R, CBR3, TSC22D3, CHST1, EMX2,
AKR1C2, AHR, EFNA1, ADAM10, CD14, MYOF, TFPI, ALDH1A1, MEF2C, IGF2BP3, ANXA1, RGCC, TNFSF10, MEIS1, FMO2, SCGB1D2, RGS5, BCAT1, CITED2, AKR1B10, DHRS3, SCGB2A2

Down-regulated or lower (40):
- ABAT (4-aminobutyrate aminotransferase)
- ADO (2-aminoethanethiol dioxygenase)
- ALB (albumin)
- ALDOB (aldolase, fructose-bisphosphate B)
- APOA2 (apolipoprotein A2)
- ASS1 (argininosuccinate synthase 1)
- BCL2A1 (BCL2 related protein A1)
- CCNE2 (cyclin E2)
- CDC25A (cell division cycle 25A)
- COL6A1 (collagen type VI alpha 1 chain)
- COL9A3 (collagen type IX alpha 3 chain)
- CRELD2 (CRELD disulfide isomerase 2)
- CXCL8 (C-X-C motif chemokine ligand 8)
- EEF1A2 (eukaryotic translation elongation factor 1 alpha 2)
- G0S2 (G0/G1 switch 2)
- GREM1 (gremlin 1, DAN family BMP antagonist)
- HSPA8 (heat shock protein family A (Hsp70) member 8)
- HSPH1 (heat shock protein family H (Hsp110) member 1)
- IGLV2-23 (immunoglobulin lambda variable 2-23)
- IL1B (interleukin 1 beta)
- INHBA (inhibin subunit beta A)
- LAMP3 (lysosome associated membrane protein 3)
- LRRC15 (leucine rich repeat containing 15)
- MAT2A (methionine adenosyltransferase 2A)
- MXRA7 (matrix remodeling associated 7)
- MYBL1 (MYB proto-oncogene like 1)
- PHLDA1 (pleckstrin homology like domain family A member 1)
- PPBP (pro-platelet basic protein)
- PTGS2 (prostaglandin-endoperoxide synthase 2)
- RBM34 (RNA binding motif protein 34)
- RRS1 (regulator of ribosome synthesis 1)
- SACS (sacsin molecular chaperone)
- SLC20A1 (solute carrier family 20 member 1)
- SLC39A14 (solute carrier family 39 member 14)
- SORD (sorbitol dehydrogenase)
- SSX2IP (SSX family member 2 interacting protein)
- TCFL5 (transcription factor like 5)
- TFRC (transferrin receptor)
- UAP1 (UDP-N-acetylglucosamine pyrophosphorylase 1)
- ZDHHC6 (zDHHC palmitoyltransferase 6)
